Gene set: BRD-K49669041_BX-912_MCF7_24_h_10_um
Species: Homo sapiens
Database: Harmonizome dataset LINCS L1000 CMAP Signatures of Differentially Expressed Genes for Small Molecules
Set type: small molecule perturbation
Association: gene-small molecule associations by differential expression of gene following small molecule perturbation
Measurement: gene expression by L1000 assay

Increased expression (39):
- GPX3 (glutathione peroxidase 3)
- DAAM2 (dishevelled associated activator of morphogenesis 2)
- 1060P11.3
- CHI3L1 (chitinase 3 like 1)
- ANK3 (ankyrin 3)
- TCEA2 (transcription elongation factor A2)
- JCHAIN (joining chain of multimeric IgA and IgM)
- CRABP1 (cellular retinoic acid binding protein 1)
- NNMT (nicotinamide N-methyltransferase)
- CHPT1 (choline phosphotransferase 1)
- SDC4 (syndecan 4)
- NUCB2 (nucleobindin 2)
- IER3 (immediate early response 3)
- TBC1D8 (TBC1 domain family member 8)
- CCN2 (cellular communication network factor 2)
- FOLR1 (folate receptor alpha)
- DUSP1 (dual specificity phosphatase 1)
- CFI (complement factor I)
- FAM171A1 (family with sequence similarity 171 member A1)
- GREM1 (gremlin 1, DAN family BMP antagonist)
- CHN1 (chimerin 1)
- CARMIL1 (capping protein regulator and myosin 1 linker 1)
- FNBP1 (formin binding protein 1)
- IL1R2 (interleukin 1 receptor type 2)
- IGKC (immunoglobulin kappa constant)
- SH3BP5 (SH3 domain binding protein 5)
- SST (somatostatin)
- FUCA1 (alpha-L-fucosidase 1)
- RAP1GAP (RAP1 GTPase activating protein)
- DDIT4 (DNA damage inducible transcript 4)
- ADAMDEC1 (ADAM like decysin 1)
- PYGL (glycogen phosphorylase L)
- GLRX (glutaredoxin)
- TNIP1 (TNFAIP3 interacting protein 1)
- ITGB5 (integrin subunit beta 5)
- FGFR2 (fibroblast growth factor receptor 2)
- CD24 (CD24 molecule)
- VAMP8 (vesicle associated membrane protein 8)
- TSPAN4 (tetraspanin 4)

Decreased expression (23):
- BRCA1 (BRCA1 DNA repair associated)
- CCND2 (cyclin D2)
- CDC45 (cell division cycle 45)
- CEBPA (CCAAT enhancer binding protein alpha)
- CHGB (chromogranin B)
- COXFA4L2 (cytochrome c oxidase hypoxia associated subunit FA4L2)
- DHRS2 (dehydrogenase/reductase 2)
- EFS (embryonal Fyn-associated substrate)
- GINS2 (GINS complex subunit 2)
- HLA-DQA1 (major histocompatibility complex, class II, DQ alpha 1)
- IFRD2 (interferon related developmental regulator 2)
- IGFBP5 (insulin like growth factor binding protein 5)
- JUN (Jun proto-oncogene, AP-1 transcription factor subunit)
- KANK2 (KN motif and ankyrin repeat domains 2)
- NEFH (neurofilament heavy chain)
- NID2 (nidogen 2)
- PITX1 (paired like homeodomain 1)
- PLAGL1 (PLAG1 like zinc finger 1)
- RAD51C (RAD51 paralog C)
- RGS2 (regulator of G protein signaling 2)
- RPA3 (replication protein A3)
- SLC1A4 (solute carrier family 1 member 4)
- SNAP25 (synaptosome associated protein 25)
